Organism: Homo sapiens
Source: Harmonizome dataset LINCS L1000 CMAP CRISPR Knockout Consensus Signatures
Set type: gene perturbation
Association: gene-gene associations by differential expression of gene A following perturbation of gene B
Measurement: gene expression by L1000 assay

Increased expression (250):
GAPDH, TIMM22, RPS5, RBM3, PCLAF, AGR2, POLE2, DLK1, MAP7, PRDX4, TMEM14B, COMMD8, GSTM3, LGALS1, LYZ, TMEM38B, SDC2, PEG3, LYPLA1, DKK1, FGFR3, DCK, RCN2, CRLF1, RPA3,
MAD2L1, TYMS, TFPI, SELENOP, GCA, COPS4, SELENOW, GNG10, TMEM14A, PROM1, CIT, NUSAP1, NDFIP1, SGPP1, PTTG1, RAB25, HMGB2, NRGN, RAD23B, POLG2, SGCB, SPINK2, SNRPG, RPS4Y1, HS3ST1,
ADK, ADAM28, CDKN3, SYNGR3, B3GNT2, SF3B5, SKP1, COMMD10, COQ2, AMD1, MB, SNRPD2, RSL24D1, SERPINB2, SKIC8, PTK2, ATF1, EFHD1, BAD, CCNA2, ZBTB18, IDH2, ACTB, ENC1, TMEM50B,
RBM47, H2AX, HPRT1, DPY19L4, NELL1, EHF, CST3, LIMA1, NDUFB6, MDFIC, PKM, SPTSSA, ITGB3BP, EIF3I, ARL3, PITX1, GET1, AKR7A2, CEP55, RPL35, PALLD, ASCL1, ANP32E, F2R, TPM4,
ID1, DAZAP2, KDM5D, CRIP1, PLK1, NDUFB5, PLBD1, CALR, CTSH, AURKA, SDHD, PFDN4, MGAT2, MXRA8, PIMREG, CAPZA2, HSBP1, TMEM165, ELK3, GINS2, DCXR, RMDN1, PRDX3, CCNE2, PBK,
IDE, PSMB3, DPYSL2, RPL29, HMGN1, ENOPH1, ENPP2, RACGAP1, NUP54, SKAP2, EVI2A, PSMA2, ATP5MG, DCPH1, NUP37, RPL26, SRP72, FAM3C, FBXO3, RANBP1, MMP9, GTF2A2, PDE8A, PSMD10, MYL6B,
COLEC11, COXFA4, ARPC5, RPL13, SELENOF, SIRT3, FST, ZNF274, LRBA, RBX1, NR2F2, NHS, FUCA1, RNASE1, IMPA2, H2AC25, PRPS2, KRT19, ERLIN2, UBE2E1, RPL35A, PRC1, GPN3, TRAPPC4, AKR7A3,
RAB40B, TMX1, EIF1AY, NRAS, ADCY3, ANGPT1, GTSE1, GTF2H5, CPED1, ITGAE, NDUFB1, RMI1, STMN1, SEC23A, HMGN3, TSPYL1, SLC37A4, PHLDA2, SLC15A2, METAP1, LMO2, GLO1, CD84, CRYZ, FAM216A,
JPT1, FZD6, CITED2, CDKN2C, MS4A6A, KYNU, SUB1, SESN1, HOXC6, TMEM106C, RHOB, CYCS, CDC20, INSIG1, CLIC1, DLGAP5, TRAM1, MLF1, RMND1, NUDT21, MANEA, PRDX1, PPAT, SELENOT, EML4,
IFT25, TMEM168, RDH11, CDH11, CKS2, TESC, CLEC11A, OAZ1, APOBEC3B, GUCY1B1, IFT57, PAICS, SRP54, SUMO1, UFL1, IFT52, KDELR2, AK1, EAF2, KIF20A, KLF5, BASP1, GEMIN2, CMTM6, CLEC7A

Decreased expression (249):
USP7, SCGB2A2, AQP3, FABP4, PUF60, MT1X, KRT14, AKAP12, ASS1, IFI27, AZGP1, MX1, GPM6B, HSPA1A, SCGB1D2, SORBS1, STK10, IRS2, SCUBE2, AHNAK2, NEFH, CYP4B1, CXCL14, ADH1B, TPP1,
LEF1, TGFBR3, CHRDL1, SLPI, MPPED2, AMDHD2, GRIA2, CHI3L1, FZD10, ACSL1, ABLIM1, CSRP2, TAC1, ARL4A, CEACAM1, NEBL, CDKN1A, IL7R, CRYAB, EGFL6, RBM34, H2BC5, POU4F1, LTF, SLC6A8,
CLIC5, IRF7, PFKFB3, ADAR, CFB, KANK1, GOLGA8A, DNAJA3, FOXO1, CXADR, RCAN1, PSAT1, SPOCK2, CFD, IFI44L, PRUNE2, IFI6, ALOX5, CPA3, MT1M, NTRK2, OXTR, UGT2B28, RND3, CD36,
SLC2A6, PSMB8, HERC5, IFIT1, KRT17, PDZD2, SIRPA, ADGRG2, CHAC1, SEMA6A, SLC26A3, OSBPL10, NELL2, PIP, MFAP2, KRT20, GREM1, SLC30A1, GBA1LP, CCN3, RSAD2, SPOCK1, AKR1C2, TRIM29, LIMK2,
FGF13, SLC7A1, CCL4, LYST, XIC, RBMS1, NRCAM, PARP12, MGLL, DNMT3A, CCL20, PTH2R, RELB, LAMA4, MT1G, ITIH5, FKBP11, HLA-C, OAS3, CYTL1, MFAP3L, RARRES2, IL6, IRF9, FGF9,
UBE2L6, ISG20, ECPAS, IFI16, LCP1, PDZK1IP1, EPB41L3, PLP1, FNDC3B, GAREM1, ARHGEF12, LRRN3, ATP1A2, NFATC3, IFRD1, TMEM45A, FMOD, LGALS3BP, OAS1, ROBO1, PRAME, KLF11, SYBU, ZC3HAV1, AEBP1,
EDNRB, WARS1, UBR4, GARS1, SP110, POLR2D, CNOT4, SEMA3B, ST6GAL1, ANOS1, AKR1C1, RRAGC, IGF2R, DNAJC2, ABCC1, ANKRD11, TRIM22, HLA-DQA1, TAP1, MMP7, NNMT, ABCA8, PPL, RUNX3, TNS1,
PKD1P1, VEGFA, HSPH1, XAF1, MMP10, IFIT3, TRIM36, SERPING1, A2M, ZFP36L2, MACF1, MT1H, NID1, TCEAL2, TNFSF10, NEDD9, PLIN2, TPSAB1, PLEKHA5, RFTN1, CD93, NDRG1, ATF4, KLHL21, MFSD12,
TAPBP, G0S2, SLC22A3, ANK2, MX2, HECA, GLOD4, AKR1C3, TFPI2, CX3CR1, CCDC86, LYPD1, MAOB, RUNX1T1, TP63, DST, NEFM, NAV2, PCK1, IFIH1, LUM, TRIM14, INPP4B, ZFAND5, ID4,
SCGB2A1, LCK, TGFBI, BIRC3, GAL, SCRIB, MARF1, P4HA2, CLCN7, TMEM100, CAMSAP2, HBP1, SERPINB5, RABEP2, BACH2, RIGI, MKNK2, CDH17, SHFL, MVP, SPR, C14orf132, PPFIA1, HLA-B

Set: SLC12A6
solute carrier family 12 (potassium/chloride transporter), member 6. This gene is a member of the K-Cl cotransporter (KCC) family. K-Cl cotransporters are integral membrane proteins that lower intracellular chloride concentrations below the electrochemical equilibrium potential. The proteins encoded by this gene are activated by cell swelling induced by hypotonic conditions. Alternate splicing results in multiple transcript variants encoding different isoforms. Mutations in this gene are associated with agenesis of the corpus callosum with peripheral neuropathy. [provided by RefSeq, Jul 2008] (NCBI Entrez Gene Database, 9990)
Link: https://ncbi.nlm.nih.gov/gene/9990
